Kep
Homo sapiens, Enrichr library LINCS L1000 Chem Pert Consensus Sigs

Set type: genes differentially expressed after treatment with a drug or compound
Resource: https://maayanlab.cloud/sigcom-lincs/#/Download

Up-regulated or higher (248):
CYBB, ACOT7, ALPL, CERS2, PGAP2, WDTC1, OLFM1, NDRG2, WWOX, ETNPPL, ZBBX, SOX9, VASH2, CD63, SPA17, PPIF, KIF1A, PLCG2, LY96, PFDN5, ICA1, FAM107A, C2CD2, NDP, CD163,
ITPR1, VAMP8, UFC1, CSGALNACT1, FAR2, DRC9, PARVB, SIX2, CTSH, MPHOSPH6, CIAO3, CYB5A, WDR7, PLA1A, CPE, OPHN1, PDE4B, HSPA8, NUSAP1, MFAP3L, PRODH, CXCR4, ARNT2, HEY1, MAFB,
IRF6, NME5, GAS7, LMO2, TXNL1, RARRES2, GGCT, CAMLG, LY86, FGF13, IRAK3, HOMER1, RAPGEF5, LIMCH1, RGL1, VSIG4, YWHAE, STUB1, TRAPPC3, SFTPA2, CEBPB, ENDOD1, CLDN10, DUSP10, TMOD1,
AK5, FOLR2, DPYSL2, NRN1, MNS1, DEPP1, IL17RB, TMEM47, OAS1, FABP7, FKBP5, PMP2, SYBU, BPIFA1, CST6, RNF187, PPP1R7, CYB5R1, DNALI1, ANOS1, INSR, RRM2, NTRK2, TSPYL5, PON2,
CEP57, CAST, RBBP4, FCGR2B, PARK7, CYB5R2, NPTX2, ACSBG1, FTH1, YBX3, MRPS15, ALDH5A1, CHI3L2, AQP4, LAPTM5, KLF6, TESC, SAP30, CRYM, FCGRT, ZNF365, VDAC1, C4BPA, OSBPL3, BHLHE41,
MYBPC1, EIF1AY, IL20RA, RAD51AP1, AKR1C2, IQCK, STEAP3, YWHAH, RNASE1, KLHL21, CH25H, ZCCHC2, ADCY2, TSPAN8, ZDHHC13, TM4SF4, SORBS3, TUBB3, KHDRBS3, HACD3, PIR, CACYBP, TPGS2, CYBA, CAPN2,
SEC14L1, ARMCX2, COX7A1, NCALD, DCLK1, SCRG1, KDSR, PIAS2, HMGCS1, IFI30, HEBP2, MGST3, TUBB4B, MEF2C, MUC5B, CRISP3, ARMCX1, CHEK2, SLC6A14, NUDT4, ATP2B2, ZMYND10, ARPP21, HTRA1, HOPX,
TUBB2A, SPINK1, CHI3L1, GPX4, RBMX, KDM5D, LYPLA1, HMGB3, PPARGC1A, MAOB, CHL1, MLF1, SASH1, NDE1, AKR7A2, F13A1, ATP6V0C, TFCP2, F5, OXA1L, NTAN1, HSD17B2, LAT2, ZNF395, RPS4Y1,
RIMBP2, NUAK1, EZR, HDAC9, ALOX5AP, GPX2, CSTA, PRKCH, MT3, HMGCS2, CRIP1, GATM, PACRG, SIGLEC15, KCNK12, TXNDC9, COMMD9, NUDT2, KIAA0930, NPAS2, RAP2A, KLF2, HSPH1, TLR5, KRT23,
CZIB, DHDDS, APOC2, TRAPPC2L, HOXC6, EIF3G, ADAM28, RDX, UCHL1, GCA, PLAAT3, HS3ST2, IDS, FAIM2, SMYD2, S100P, HSD11B1, FOXC1, GLUL, RASGRP3, COBL, SERPINF1, ACTA2

Down-regulated or lower (247):
ABCB1, ACE2, ACSL1, ACSL3, ACTG2, ACTN1, ADA, ADAM9, ADARB1, ADORA2B, AGL, ALDH1A2, AMIGO2, AMOTL2, ANPEP, ANXA3, AOC1, APBB2, AREG, ATP1B3, BAZ1A, BCHE, CASP10, CASP3, CAV1,
CAVIN1, CCR7, CDC42EP3, CDH2, CDK8, CDKN1C, CEACAM1, CFB, CFI, CKB, CLCA2, CLDN3, CLIC5, CNPY3, COL18A1, COL4A2, COL4A5, COL4A6, COL6A1, COQ8A, CPVL, CRISPLD2, CRYBG1, CSRP1, CUX1,
CXCL1, CXCL10, CXCL11, CXCL13, CXCL2, CXCL3, CYFIP2, DEFA5, DENND5A, DES, DHRS2, DIXDC1, DLC1, DLD, DNAJB9, DNAJC12, DOCK10, DSP, DUOX2, DUSP5, EAPP, ENO2, ENPEP, EPB41L3, ESR1,
F2R, FABP1, FBLN5, FBN2, FERMT2, FKBP14, FLNA, FLNB, FN1, FNDC3B, FOLR1, FSTL1, GALNT12, GBP1, GCLC, GIPC2, GLS, GNAS, GNG11, GNG12, HACD1, HAT1, HK2, HMG20B, HNRNPH3,
ID4, IFI16, IFITM3, IGFBP2, IGFBP3, IKZF1, IL7R, IRF1, ITGA6, JARID2, KANK1, KCNJ16, KDM3A, KIF5B, KLK11, KRT18, KRT19, LAMA3, LAMA4, LAMA5, LAMB1, LAPTM4B, LEF1, LGALS3BP, LOX,
LPP, LPXN, LY6E, MAMLD1, MATN2, MEIS2, MET, MFGE8, MICAL3, MICALL1, MITF, MLPH, MMP11, MT1F, MT1G, MT1H, MT2A, MYOF, MYRF, NEDD4, NID1, NOTCH1, NOTCH2, NPR3, NRIP1,
NRP1, NTS, NUP210, NXN, OAT, ODC1, OLFM4, P3H2, PBLD, PCP4, PDCD4, PDGFC, PDLIM7, PDZK1IP1, PELI2, PFKL, PGAM1, PGGHG, PHACTR2, PILRB, PIM1, PLAC8, PLAT, PLCB1, PLOD2,
PNMA1, PODXL, POGLUT2, POSTN, PRAME, PRKCA, PRKCQ, PTGER4, PTP4A3, PTPRG, PTX3, REG1A, REG1B, REG3A, REV3L, RIPK4, RND3, RNF130, RPS6KA5, SCD, SCNN1A, SCUBE2, SEC23A, SEMA3C, SEMA4D,
SERPINB2, SFRP1, SINHCAF, SIRT3, SLC16A4, SLC25A1, SLC26A2, SLC3A1, SLC7A1, SMTN, SORBS1, SPARC, SPON2, SPTSSA, SRP54, SRPX, STK38, STON1, SVIL, TARP, TBL1X, TFF1, TFPI, TFPI2, TGFB1I1,
TGFBI, TGM2, THBS1, TLE4, TM4SF1, TMEM158, TMPRSS2, TNC, TNFSF10, TPM4, TRIP6, TSPAN4, TUG1, VEGFA, VTCN1, WAC, WT1, YME1L1, YTHDC1, ZEB1, ZKSCAN1, ZNF394
